Organism: Homo sapiens
Source: Harmonizome dataset LINCS L1000 CMAP Signatures of Differentially Expressed Genes for Small Molecules
Set type: small molecule perturbation
Association: gene-small molecule associations by differential expression of gene following small molecule perturbation
Measurement: gene expression by L1000 assay

Increased expression (76):
- AAMDC (adipogenesis associated Mth938 domain containing)
- ABAT (4-aminobutyrate aminotransferase)
- ABHD4 (abhydrolase domain containing 4, N-acyl phospholipase B)
- ACAT2 (acetyl-CoA acetyltransferase 2)
- ACSL1 (acyl-CoA synthetase long chain family member 1)
- ALDOC (aldolase, fructose-bisphosphate C)
- AMDHD2 (amidohydrolase domain containing 2)
- ASB13 (ankyrin repeat and SOCS box containing 13)
- AZGP1 (alpha-2-glycoprotein 1, zinc-binding)
- BTG1 (BTG anti-proliferation factor 1)
- BTG2 (BTG anti-proliferation factor 2)
- CDKN1A (cyclin dependent kinase inhibitor 1A)
- CES1 (carboxylesterase 1)
- CGA (glycoprotein hormones, alpha polypeptide)
- CLU (clusterin)
- COL8A2 (collagen type VIII alpha 2 chain)
- CRYAB (crystallin alpha B)
- CYP1B1 (cytochrome P450 family 1 subfamily B member 1)
- CYP51A1 (cytochrome P450 family 51 subfamily A member 1)
- DDX17 (DEAD-box helicase 17)
- DDX3Y (DEAD-box helicase 3 Y-linked)
- DHCR7 (7-dehydrocholesterol reductase)
- DKK3 (dickkopf Wnt signaling pathway inhibitor 3)
- DSP (desmoplakin)
- EEF1A2 (eukaryotic translation elongation factor 1 alpha 2)
- ELOVL6 (ELOVL fatty acid elongase 6)
- FADS1 (fatty acid desaturase 1)
- FADS2 (fatty acid desaturase 2)
- FDFT1 (farnesyl-diphosphate farnesyltransferase 1)
- FOXO1 (forkhead box O1)
- GAB2 (GRB2 associated binding protein 2)
- GM2A (ganglioside GM2 activator)
- GRN (granulin precursor)
- HMGCR (3-hydroxy-3-methylglutaryl-CoA reductase)
- HMGCS1 (3-hydroxy-3-methylglutaryl-CoA synthase 1)
- IDI1 (isopentenyl-diphosphate delta isomerase 1)
- IKZF1 (IKAROS family zinc finger 1)
- INSIG1 (insulin induced gene 1)
- IRS2 (insulin receptor substrate 2)
- ISYNA1 (inositol-3-phosphate synthase 1)
- ITGAM (integrin subunit alpha M)
- LDLR (low density lipoprotein receptor)
- LDOC1 (LDOC1 regulator of NFKB signaling)
- LSS (lanosterol synthase)
- MME (membrane metalloendopeptidase)
- MSMO1 (methylsterol monooxygenase 1)
- NELL2 (neural EGFL like 2)
- NSDHL (NAD(P) dependent 3-beta-hydroxysteroid dehydrogenase NSDHL)
- NTS (neurotensin)
- ORAI3 (ORAI calcium release-activated calcium modulator 3)
- PBXIP1 (PBX homeobox interacting protein 1)
- PHYH (phytanoyl-CoA 2-hydroxylase)
- PIK3IP1 (phosphoinositide-3-kinase interacting protein 1)
- PLXNC1 (plexin C1)
- PSMB8 (proteasome 20S subunit beta 8)
- PTN (pleiotrophin)
- PXDN (peroxidasin)
- PYCARD (PYD and CARD domain containing)
- SCD (stearoyl-CoA desaturase)
- SCNN1A (sodium channel epithelial 1 subunit alpha)
- SERINC5 (serine incorporator 5)
- SLC2A6 (solute carrier family 2 member 6)
- SLC7A7 (solute carrier family 7 member 7)
- SPINK1 (serine peptidase inhibitor Kazal type 1)
- SQLE (squalene epoxidase)
- STX3 (syntaxin 3)
- SULF1 (sulfatase 1)
- TBX3 (T-box transcription factor 3)
- TCEAL2 (transcription elongation factor A like 2)
- TMT1A (thiol methyltransferase 1A)
- TOX3 (TOX high mobility group box family member 3)
- TRAPPC6A (trafficking protein particle complex subunit 6A)
- TSC22D3 (TSC22 domain family member 3)
- TXNIP (thioredoxin interacting protein)
- ZMYND8 (zinc finger MYND-type containing 8)
- ZNF91 (zinc finger protein 91)

Decreased expression (60):
1060P11.3, ANP32E, ASPM, ATAD2, AURKB, BIRC5, BRCA1, CCNA2, CDC25A, CDK1, CENPU, CIT, CKS1B, COL1A2, COL3A1, COL6A3, CP, CYCS, DBF4, DLGAP5, DNAJC9, DNM1L, DTL, EIF4EBP1, EZH2,
GGH, GUCY1A1, HJURP, IFRD2, ITGB3BP, KIF14, KIF15, KIF18B, MAD2L1, MCM10, MYBL2, NCAPG, NEIL3, ODC1, PBK, PLK4, PRIM1, PRKD3, PROM1, PSMD4, RAD51AP1, RFC3, RFC5, RGS2, RHOBTB3,
RRM2, SHCBP1, SMC2, TFPI2, TGFBI, TMPO, TRIP13, UBE2C, VRK1, ZWINT

Gene set: BRD-K59369769_tozasertib_A549_24_h_10_um
